Set: Sodium Orthovanadate-83 mg/kg in CMC-Rat-Kidney-5d
Species: Rattus norvegicus
Database: Enrichr library DrugMatrix
Set type: genes differentially expressed in rat or human cells and tissues after a compound
Resource: https://ntp.niehs.nih.gov/drugmatrix/

Up-regulated or higher (312):
Atp5f1c, Timm23, Uqcc2, Rexo2, Pecr, Sod2, Chchd3, Kifc1, Gamt, Dohh, Slc22a12, Hp1bp3, Cycs, Fhl1, Washc3, Impact, Gnpnat1, Actl6a, Klk1b3, Acta2, Fxyd2, Hmgn3, Stmn1, Rps15, Atp6v1a,
Mrpl18, Tff3, Mgp, Tuba1b, Ifngr1, Dram2, Nubp1, Hnmt, Wbp2, Calm2, Mcrip2, Ctsd, Txndc12, Laptm4b, Hopx, Vmp1, Ezr, Slco1a1, Chac1, Psma1, Tmem252, Psmc2, Cth, Fbxw11, Ccdc47,
Cct2, Tmem14c, Pold4, Acsl4, Psmd6, Lrpprc, Trak1, Mtss1, Rpl10a, Trir, Urod, Arl8b, Idh3g, Cox5a, RGD1561181, Fmc1, Acadl, Atp5pb, Selenof, Prpsap2, Nek7, Plekhb2, Scoc, Rpl39, Atp6v0b,
Ndel1, Gstp1, Timm10, Dcn, Lyz2, Ren, Alb, Ndrg1, Rbis, Diaph1, Apoo, Cox7b, Eef1b2, Slc40a1, Tpm4, Cnn3, Myh9, Tsc22d1, Ciao2a, Ppa1, Fbp1, Grpel1, Atp1b3, Smim7, Ndufa10l1,
UGT1A6, Ndufa3, Nit1, LOC103690178, Akr1a1, Ankrd13c, G0s2, Prom1, Amacr, Ssr3, Popdc2, Psat1, Ostf1, Spag9, Cxcl10, Psma5, Il33, Ctsl, Pnrc2, Rab11a, Ap2m1, Mtmr6, Hipk1, Pacc1, Uqcrc2,
Ctss, Cfl1, Lsm5, Srsf11, Kmt2b, Psma6, LOC685548, Mrpl32, Map2k1, Kdelr2, Rpsa, Trappc6a, Arf4, Zc3h15-ps3, Rps6, Hmga2, Mgmt, Hspe1, Dnajc15, Fth1, Nedd4, Phpt1, Psma4, Ndufv2, Pgcka1,
Emc3, Rida, Tbce, Plau, Rps10, Prdx2, Rab5if, Kcna2, Cox14, Rbm39, Col6a3, Gda, Igfbp3, Prodh2, Rnf5, Ppp1cc, Atp6v1f, Ldhal1, Fkbp5, Rps19, Rin2, Ggh, Sult1c2a, Pgls, Lactb2,
Per1, Chd1l, Rnf10, Ugp2, Son, Eif4a1, Hdip1, Bzw1, Eif2s2, C1qa, Psmb7, Tmem134, Comt, Anxa5, Ddc, Hnrnpm, Dstn, C18h18orf32, Gdi2, Vps25, Yars1, Rheb, Atp5mc1, Tnfrsf9, Sema6d,
Herpud1, Gadd45a, Hsd11b2, Rnaset2, Nit2, Ccl20, Rmnd5a, Akr7a3, Ciapin1, Nudt4, Pgm2, C1qbp, Ppp2r1b, Tmed2, Tyrobp, C17h6orf62-ps1, Timcc, Ldha, Itgb1, Ube2b, Ivns1abp, Srsf5, Haao, Rpl12, Defb1,
Apoc1, Tgoln2, Etnk1, Pkp4, Dab2ip, Slc25a3, Itpa, Coa5, Psmb3, Plpbp, Mrps23, Ttc1, Aadat, Hfe, Clk4, Cldn3, Cops4, Psmd11, C1h11orf58, Hprt1, Rps8, Smad5, Picalm, Prdx1, Med1,
Bola1, Stradb, Npm1, Slc38a2, Rapgef5, Dusp2, Skic8, Vps29, Golga4, Gclm, Nfe2l2, Hdac6, Eif5, Bola3, Hnrnpk, Rbpms2, P4hb, Spp1, Slc25a33, Cryz, Nherf1, Pfdn5, Tceal9, Ccdc12, Tns1,
Spred2, Ppp1ca, Ndufa5, Tspan8, Tnfrsf12a, Tacr1, Ndufb11, Ndufb8, Thada, Selenow, Atp5mc2, Abcb6, Phb2, Calb1, Fbxw5, Sar1b, Rack1, Kansl2, Polr2g, Resf1, Csrp1, Gsta3, Tagln2, Ppp3r1, Eif2s1,
Acy1, Anpep, Vegfa, Cpeb4, Anxa1, Sptbn1, Rpl32, Tpt1, Pnp, Crem, C1qb, Rps20

Down-regulated or lower (288):
Abca2, Acaa1b, Acadm, Acadvl, Acat1, Acd, Acp5, Acsm2, Acss2, Adam15, Adhfe1, Adora3, Adtrp, Agtrap, Ahcy, Aifm1, Akr1b1, Alas2, Amfr, Apcs, Apoe, Arl2bp, Aspa, Atic, Atp1b1,
Atp2b1, Atp5f1a, Atp5f1d, Atp5mc3, Atp6v0e2, Atp9b, Bag1, Banf1, Bckdk, Bkgd, Bmal1, Bpnt1, Bri3, Bsg, Btf3, C13h1orf115, C13h1orf116, Calm3, Calml4, Camk2n1, Capg, Ccni, Cd63, Cd74, Cdc5l,
Cdhr5, Cdkn1c, Chmp5, Churc1, Cisd1, Clcnka, Clpx, Cnpy3, Cops6, Cops9, Copz1, Cotl1, Cpq, Crtap, Cryab, Cxxc5, Cyp2e1, Cyp51, Dcxr, Ddx27, Degs1, Dgkg, Dio1, Dnpep, Dpp7,
Dusp3, Dusp7, Dync1i2, Ece1, Egf, Emc6, Esd, Etfb, Exosc5, Fads1, Fam20c, Flna, Fmo1, Folr1, Fos, Furin, G6pc1, Gabarap, Gal, Galnt11, Gatm, Gc, Gclc, Glb1, Glod5,
Glul, Glyatl2, Glyr1, Gnb1, Gp2, Gpha2, Gsta2, Gstt3, Guk1, Gyg1, Hadhb, Hao2, Hcfc1r1, Hibadh, Hspa4, Hspa5, Hspa8, Ibsp, Id2, Igfbp5, Ilk, Inhbe, Inmt, Ip6k1, Isyna1,
Ivd, Jade1, Kank1, Kctd6, Kgd4, Kiaa1191, Klc1, Krt7, L1cam, Lamp1, Lamtor4, Ldhb, LOC302085, LOC690109, Lrp2, Lrpap1, Ltap1, Maf, Mag, Manba, Mbd3, Me1, Mgat3, Mgst1, Micos10,
Mif, Minpp1, Mogs, Mpnd, Mpst, Mrpl28, Mrpl30, Mrps12, Mrps16, Mrps30, Msmo1, Msrb1, Mtarc2, Mtmr10, Napa, Nat8f3, Ndufaf8, Ndufb5, Ndufs7, Ninj1, Nlgn2, Nme1, Nme3, Nomo1, Nptxr,
Nr2f6, Nrep, Nudt16l1, Oplah, Os9, Pah, Pals1, Papss1, Pcca, Pccb, Pgam1, Phldb1, Pkig, Pklr, Plbd2, Plpp3, Pmpca, Ppp1r1a, Ppp2ca, Prph, Ptgds, PTHR1, Ptpn21, Pts, Pttg1ip,
Pyroxd2, Rab29, Rere, RGD1564906, Rnpep, Rock2, Rpl10, Rpl23, Rpl29, Rpl6, Rps17, Rps3a, RT1-Da, Rtl8a, S100a13, S100a1, S100a4, Scnm1, Sdc2, Sdcbp, Sdhb, Selenop, Sephs2, Septin4, Sgta, Slc16a1,
Slc17a5, Slc19a1, Slc22a1, Slc22a18, Slc22a2, Slc22a5, Slc25a10, Slc25a25, Slc29a3, Slc31a2, Slc35b3, Slc35b4, Slc37a4, Slc4a11, Slc4a4, Slc6a18, Slc6a8, Slc7a7, Slco1a8, Smagp, Smpd1, Sostdc1, Sparcl1, Spp2, Sptlc1,
St3gal6, Stard10, Suclg1, Sult1a1, Dst, Sypl1, Tacstd2, Tcp1, Thap3, Thnsl2, Timm8a1, Tle2, Tmem183a, Tmem204, Tmem256, Tmem50b, Tmlhe, Tmpo, Tnfsf13, Tpcn1, Tpm2, Tprg1l, Trappc13, Tspan3, Tubb4b,
Uap1l1, Ubl3, Umod, Uqcrh, Uso1, Usp5, Vdac2, Wdr83os, Wfdc2, Wls, Zfand6, Zfp541
